Set: PEX16
Species: Homo sapiens
Database: Harmonizome dataset CM4AI KOLF21J CRISPRi Gene Perturbation Atlas
Description: peroxisomal biogenesis factor 16. The protein encoded by this gene is an integral peroxisomal membrane protein. An inactivating nonsense mutation localized to this gene was observed in a patient with Zellweger syndrome of the complementation group CGD/CG9. Expression of this gene product morphologically and biochemically restores the formation of new peroxisomes, suggesting a role in peroxisome organization and biogenesis. Alternative splicing has been observed for this gene and two variants have been described. [provided by RefSeq, Jul 2008] (NCBI Entrez Gene Database, 9409)
Set type: gene perturbation
Association: gene-gene perturbation associations by differential expression of gene A following perturbation of gene B
Measurement: gene expression by RNA-seq

Increased expression (209):
CD226, LYZL6, SLC39A5, CXCL2, DEFB124, C9orf152, MEIKIN, ANKK1, SPDYE11, PBOV1, FABP2, HYAL4, TCHH, SIRPB2, ADTRP, SKOR1, FOXR1, PAX9, LYVE1, LRRIQ4, NPIPA8, ATAD3C, EMCN, TPRX1, BTBD16,
IGFN1, CD3E, PRG2, ANKRD30B, STAP1, CHRNA10, MISP, RASSF6, MYO16, MRC1, CSNK2A3, ITIH2, ITIH1, THEMIS, OR2B6, SERPINE3, SOX18, ERVW-1, HBG1, ZNF726, MYH6, PDC, LMNTD1, TNFSF8, GDF9,
GUCY1A1, CCDC187, LRRC8C-DT, H3C13, H4C15, GREP1, SERTM2, CPHXL, CFAP206, TMEM273, HAL, CELA2A, COL19A1, SIX2, ELF5, SLC6A18, LY86, LRRD1, ROBO4, NANOS3, RNF151, SLC22A10, CDKN2C, CCR8, LSP1,
RNF113B, CATSPER3, CBLN2, DAO, PRKAG3, SMIM42, TAS2R50, MAB21L2, WNT7B, GBA3, KRT17, KRT14, LMOD2, TEX12, SVOP, HSPB9, SLC2A2, FZD1, ALDH3B2, FNDC8, DGCR6, KLHL41, KAZALD1, AQP6, GOLGA6B,
UTS2R, RESP18, C16orf78, EFCAB3, APOC2, KCNK9, TBC1D28, C9orf57, ERP27, RNF222, KCNA5, ZBED6, CNR2, EOMES, C22orf31, DRC7, ADRA1B, CCL1, ZNF648, PLA2G2D, CBFA2T3, PASD1, PPEF2, FITM1, POTEJ,
EPO, POTEI, ITGB7, GPR50, ITGB3, CCNI2, C1orf105, ANKRD55, SEMA5A, DENND2D, AKAP12, SKAP1, CTBS, BTK, CLDN11, UQCC3, MEOX2, IMPA2, MT1H, MATN3, OSBPL2, ZFYVE9, MND1, HES1, TSPYL1,
MTRF1, SNURF, NKTR, WDR53, ZMAT4, EPHA5, ZNF225, GTSF1, TARS1, MYO1A, TMEM31, INTS6L, ELMOD1, RAD9B, IL18R1, SRBD1, GABRA1, AIFM3, GLTP, VPS54, TTC23L, FUT2, RBFA, CFAP99, RHOXF2,
RASGEF1A, KLK5, SEMA3G, ZCCHC9, IL17D, CATIP, PJVK, GNB1L, GGCT, NABP2, ASXL3, ATP6V0D1, ZNF723, RNF166, EMC2, WDR45B, MPC1, EMSY, NCOA5, CDH24, RGMB, PEX11G, ATRAID, MKX, STRBP,
NRXN2, GNE, NCKIPSD, CCZ1, MT1G, LRIG3, ST7, PARVB, ATP5PD

Decreased expression (103):
- CRYGN (crystallin gamma N)
- LAMP3 (lysosome associated membrane protein 3)
- KLRK1 (killer cell lectin like receptor K1)
- ADGRE3 (adhesion G protein-coupled receptor E3)
- SLC5A8 (solute carrier family 5 member 8)
- DUSP8 (dual specificity phosphatase 8)
- DNAI2 (dynein axonemal intermediate chain 2)
- MAGEB17 (MAGE family member B17)
- CNTNAP4 (contactin associated protein family member 4)
- TFPI (tissue factor pathway inhibitor)
- EPN3 (epsin 3)
- ZNF316 (zinc finger protein 316)
- ADAM29 (ADAM metallopeptidase domain 29)
- HLA-DPA1 (major histocompatibility complex, class II, DP alpha 1)
- DLX4 (distal-less homeobox 4)
- ABCG4 (ATP binding cassette subfamily G member 4)
- SUSD2 (sushi domain containing 2)
- OSR2 (odd-skipped related transciption factor 2)
- EPPIN (epididymal peptidase inhibitor)
- CLNK (cytokine dependent hematopoietic cell linker)
- IFITM10 (interferon induced transmembrane protein 10)
- DCAF4L1 (DDB1 and CUL4 associated factor 4 like 1)
- SLC22A25 (solute carrier family 22 member 25)
- AKR1B15 (aldo-keto reductase family 1 member B15)
- TREH (trehalase)
- CAPN9 (calpain 9)
- CLDN14 (claudin 14)
- LAIR1 (leukocyte associated immunoglobulin like receptor 1)
- SLC47A2 (solute carrier family 47 member 2)
- CLEC20A (C-type lectin domain containing 20A)
- LY6L (lymphocyte antigen 6 family member L)
- CAMK2B (calcium/calmodulin dependent protein kinase II beta)
- TMEM272 (transmembrane protein 272)
- KRT222 (keratin 222)
- OR13G1 (olfactory receptor family 13 subfamily G member 1)
- HS3ST6 (heparan sulfate-glucosamine 3-sulfotransferase 6)
- TRIM7 (tripartite motif containing 7)
- CST1 (cystatin SN)
- GPR12 (G protein-coupled receptor 12)
- HSD17B13 (hydroxysteroid 17-beta dehydrogenase 13)
- KLHL6 (kelch like family member 6)
- VWA3B (von Willebrand factor A domain containing 3B)
- RBM6 (RNA binding motif protein 6)
- PTRHD1 (peptidyl-tRNA hydrolase domain containing 1)
- WBP1 (WW domain binding protein 1)
- ZNF165 (zinc finger protein 165)
- DGAT2 (diacylglycerol O-acyltransferase 2)
- DNAH17 (dynein axonemal heavy chain 17)
- IQSEC3 (IQ motif and Sec7 domain ArfGEF 3)
- WFDC10B (WAP four-disulfide core domain 10B)
- HIF3A (hypoxia inducible factor 3 subunit alpha)
- SMIM18 (small integral membrane protein 18)
- COQ10B (coenzyme Q10B)
- CCDC88B (coiled-coil and HOOK domain protein 88B)
- PIK3R2 (phosphoinositide-3-kinase regulatory subunit 2)
- ZNF699 (zinc finger protein 699)
- TEKTIP1 (tektin bundle interacting protein 1)
- LOC124904542 (uncharacterized LOC124904542)
- RERGL (RERG like)
- CD38 (CD38 molecule)
- CCDC7 (coiled-coil domain containing 7)
- TMEM135 (transmembrane protein 135)
- CDKL4 (cyclin dependent kinase like 4)
- ARPC2 (actin related protein 2/3 complex subunit 2)
- CDC37L1 (cell division cycle 37 like 1, HSP90 cochaperone)
- ZNF286A (zinc finger protein 286A)
- KIF20A (kinesin family member 20A)
- GRIP2 (glutamate receptor interacting protein 2)
- TACC2 (transforming acidic coiled-coil containing protein 2)
- CLDN19 (claudin 19)
- CNNM2 (cyclin and CBS domain divalent metal cation transport mediator 2)
- TMOD2 (tropomodulin 2)
- OVCH2 (ovochymase 2)
- CCDC152 (coiled-coil domain containing 152)
- HSPB6 (heat shock protein family B (small) member 6)
- SCARF1 (scavenger receptor class F member 1)
- SYNPO2L (synaptopodin 2 like)
- SPOPL (speckle type BTB/POZ protein like)
- TAS2R31 (taste 2 receptor member 31)
- PLAC8 (placenta associated 8)
- SAP30 (Sin3A associated protein 30)
- CFAP70 (cilia and flagella associated protein 70)
- ENTREP3 (endosomal transmembrane epsin interactor 3)
- AFG2B (AAA ATPase AFG2B)
- ITPR3 (inositol 1,4,5-trisphosphate receptor type 3)
- DBNL (drebrin like)
- CHIC2 (cysteine rich hydrophobic domain 2)
- ACOT7 (acyl-CoA thioesterase 7)
- CDC42SE1 (CDC42 small effector 1)
- LEPROTL1 (leptin receptor overlapping transcript like 1)
- RPL36A (ribosomal protein L36a)
- ZNF385B (zinc finger protein 385B)
- CCDC6 (coiled-coil domain containing 6)
- SH3GLB1 (SH3 domain containing GRB2 like, endophilin B1)
- THAP2 (THAP domain containing 2)
- FOXO1 (forkhead box O1)
- HSPB1 (heat shock protein family B (small) member 1)
- CAND1 (cullin associated and neddylation dissociated 1)
- MINDY3 (MINDY lysine 48 deubiquitinase 3)
- LSM7 (LSM7 homolog, U6 small nuclear RNA and mRNA degradation associated)
- MXD3 (MAX dimerization protein 3)
- NRCAM (neuronal cell adhesion molecule)
- SSH3 (slingshot protein phosphatase 3)
